ZFAT
Homo sapiens, Harmonizome dataset CM4AI KOLF21J CRISPRi Gene Perturbation Atlas

zinc finger and AT hook domain containing. This gene encodes a protein that likely binds DNA and functions as a transcriptional regulator involved in apoptosis and cell survival. This gene resides in a susceptibility locus for autoimmune thyroid disease (AITD) on chromosome 8q24. Alternative splicing results in multiple transcript variants encoding distinct isoforms. [provided by RefSeq, Nov 2009] (NCBI Entrez Gene Database, 57623)

Set type: gene perturbation
Association: gene-gene perturbation associations by differential expression of gene A following perturbation of gene B
Measurement: gene expression by RNA-seq

Increased expression (222):
LHFPL7, ATP1A4, OAS3, MYLK2, SYNPO, PFN4, SLC22A1, P2RX2, CTSF, AMBP, LVRN, IGSF6, MEI1, DDX4, LRRC43, ELF4, SLC5A7, FAM81B, CD53, SLC25A41, CEP295NL, SCG2, SLC6A4, GFAP, CD1C,
LYVE1, MAGEA9, MILR1, PKP1, KCNJ4, DUSP15, FOXR1, LILRB5, STRA8, TLDC2, ZC2HC1B, MRGPRX3, TTC36, NEUROD2, NLRP5, GALNT5, C17orf78, GPAT2, BIRC3, HAS1, RGPD4, CELA1, SHE, LRRIQ4, LGALS2,
CLEC14A, OVCH1, ADAM29, ACKR5, VGLL2, SPRR2F, PLCZ1, FOXC2, XKRX, GCSAM, TBX10, PRDM6, CLDN16, UNC93A, CIMAP2, CIROZ, EPCIP, PNMA6F, IRF2-DT, CPHXL2, MT3, GBP3, NPIPB8, LRRC71, SBSN,
CATSPERT, OR2A2, CPED1, PLVAP, CCDC116, HLX, LY86, SELPLG, CAPN14, PTPRH, CCR9, C1QTNF8, HAPLN2, CATSPER3, IL31RA, MAG, TRIM67, DMP1, LRRD1, SLC7A9, RAB40AL, KCNK7, CCL24, ZNF843, SPATA9,
HLA-DQA1, TG, ANKRD55, PAG1, TCF21, CISH, HLA-DOB, KCNN4, APOC2, PRM1, GLOD5, QNG1, C11orf91, FAM177B, THTPA, GJE1, CST4, CSTA, NPBWR1, GP2, LRTM2, DBX2, CSF3R, CCNA1, MAP3K19,
C11orf42, SYTL4, GCM2, ANKRD2, NAT16, BHLHA15, GCNT7, CFI, DMRTB1, CD8A, GLT6D1, MT1M, RGS8, CYP2D6, NOTCH4, C9orf50, LPAR5, RAD9B, PRRX1, IGIP, USP17L7, H2BC13, TNS1-AS1, ADGRD2, CR2,
GPD1L, MGAT4B, ADAT1, EFCAB5, VSTM2L, HFE, RETREG1, CD81, MARCHF9, KCTD21, VASH2, DLD, TEAD1, PCDHB16, DOC2B, ZNF446, NAGLU, EDF1, DEK, SLC2A6, RNFT1, WWOX, ZNF738, VCF2, LRATD1,
CLPSL1, GREP1, SPDYE2B, EGFLAM, BRF2, MAX, PIGH, MARCHF8, GIPC1, SKA3, SLC39A6, SERPINB8, C19orf67, LRRC36, CEBPB, RAB4A, ACOT9, ANKRD52, GGH, DHRS7, RPS23, MRPL19, MRPL2, CYP2A6, FXR2,
PDSS1, MORC3, ACAT2, PAFAH1B3, SNRPN, HMGB3, SUSD1, SACK1E, PHYH, CAPZB, EEF1G, TOX3, GPAT4, ESD, OCRL, H6PD, MIPOL1, KDM1B, GALK1, PIPOX, DBNL, CBR3

Decreased expression (118):
LYSMD1, DCAF12L2, MIXL1, GAB3, TMEM81, MUSTN1, TXLNB, LOC122526780, GJA4, CXCR5, CDH22, STKLD1, CHRD, SLC16A6, SCARA5, HMGCLL1, SHCBP1L, GRIN3B, SYT5, DRP2, FETUB, RASA4, F5, IL2RB, ECSCR,
OSTN, LRRK2, MAT1A, PLB1, FUT2, DRICH1, GUCY1B1, C7orf25, SLC22A17, ZNF285, RPP14, BATF3, C16orf54, BICDL1, OR2AG2, JAKMIP1, ADRA1A, AKIRIN1, TYW5, ZNF326, AXL, POLR2C, ZC3H18, HLA-F, EIF4B,
ZRSR2, MED8, GSTM3, COBL, DCXR, CDK5, PCSK1N, PDCD6IP, TNFRSF13C, LYN, GARS1, CITED4, FANCA, MCF2L2, COL8A2, ICAM1, GLIS1, INSYN1, CDK20, ANXA9, DPYSL2, PLCB2, MRPS17, TPST2, ANKDD1A,
ATAD3C, RRH, YIPF1, KCNJ12, FOXJ1, TMEM151A, MROH6, MDFI, ERBIN, AP1G1, ZBTB35, THAP1, HMMR, ADAMTS12, CCDC60, OTUD4, CELSR2, CEP72, ECSIT, AP2M1, PTDSS1, DCLRE1A, POT1, MIB2, ARRDC4,
SCUBE1, FKBP4, ACOT2, EBF1, NUP88, CNIH2, CFAP58, NAIP, BTG2, RENBP, MFAP1, JUN, SLC35H1, MKRN1, PLCB3, TMEM201, ANO5, MTOR
